# Pyrene

Organism: Homo sapiens
Source: Enrichr library Proteomics Drug Atlas 2023
Set type: proteins whose abundance changes after treatment with a compound
Resource: https://www.nature.com/articles/s41587-022-01539-0

Up-regulated or higher (145):
- ABHD5 (abhydrolase domain containing 5, lysophosphatidic acid acyltransferase)
- ACTL8 (actin like 8)
- ADCY6 (adenylate cyclase 6)
- ADCY9 (adenylate cyclase 9)
- AGPAT1 (1-acylglycerol-3-phosphate O-acyltransferase 1)
- ALDH1L2 (aldehyde dehydrogenase 1 family member L2)
- ALDH3B1 (aldehyde dehydrogenase 3 family member B1)
- ALDH8A1 (aldehyde dehydrogenase 8 family member A1)
- ANKRD22 (ankyrin repeat domain 22)
- AOC1 (amine oxidase copper containing 1)
- ASB3 (ankyrin repeat and SOCS box containing 3)
- ATF1 (activating transcription factor 1)
- ATPSCKMT (ATP synthase c subunit lysine N-methyltransferase)
- AXIN2 (axin 2)
- AZGP1 (alpha-2-glycoprotein 1, zinc-binding)
- BBS10 (Bardet-Biedl syndrome 10)
- BRF2 (BRF2 general transcription factor IIIB subunit)
- CAB39L (calcium binding protein 39 like)
- CCDC138 (coiled-coil domain containing 138)
- CCM2 (CCM2 scaffold protein)
- CCND3 (cyclin D3)
- CCNL2 (cyclin L2)
- CELSR3 (cadherin EGF LAG seven-pass G-type receptor 3)
- CEP68 (centrosomal protein 68)
- CINP (cyclin dependent kinase 2 interacting protein)
- CKM (creatine kinase, M-type)
- CLCN5 (Cl-/H+ antiporter 5)
- CNOT7 (CCR4-NOT transcription complex subunit 7)
- COMMD1 (copper metabolism domain containing 1)
- COMMD6 (COMM domain containing 6)
- CRYBG2 (crystallin beta-gamma domain containing 2)
- CST6 (cystatin E/M)
- CYTH3 (cytohesin 3)
- DHRS2 (dehydrogenase/reductase 2)
- DOHH (deoxyhypusine hydroxylase)
- DOLK (dolichol kinase)
- ELL3 (elongation factor for RNA polymerase II 3)
- ENDOG (endonuclease G)
- ENDOV (endonuclease V)
- ENPP5 (ectonucleotide pyrophosphatase/phosphodiesterase family member 5)
- ERCC4 (ERCC excision repair 4, endonuclease catalytic subunit)
- ESYT2 (extended synaptotagmin 2)
- F13A1 (coagulation factor XIII A chain)
- FAT4 (FAT atypical cadherin 4)
- FOSL1 (FOS like 1, AP-1 transcription factor subunit)
- FYRD1 (FYRN and FYRC domains INO80 complex interactor 1)
- GALNT11 (polypeptide N-acetylgalactosaminyltransferase 11)
- GALNT18 (polypeptide N-acetylgalactosaminyltransferase 18)
- GET4 (guided entry of tail-anchored proteins factor 4)
- GLMP (glycosylated lysosomal membrane protein)
- GPHRA (golgi pH regulator A)
- GPR161 (G protein-coupled receptor 161)
- GTF3A (general transcription factor IIIA)
- H3-3A (H3.3 histone A)
- HAUS7 (HAUS augmin like complex subunit 7)
- HAX1 (HCLS1 associated protein X-1)
- HIPK1 (homeodomain interacting protein kinase 1)
- HNRNPK (heterogeneous nuclear ribonucleoprotein K)
- HTD2 (hydroxyacyl-thioester dehydratase type 2)
- IQCB1 (IQ motif containing B1)
- ISOC2 (isochorismatase domain containing 2)
- KCTD6 (potassium channel tetramerization domain containing 6)
- L3MBTL2 (L3MBTL histone methyl-lysine binding protein 2)
- LAMA2 (laminin subunit alpha 2)
- LAMP2 (lysosome associated membrane protein 2)
- LYST (lysosomal trafficking regulator)
- MADD (MAP kinase activating death domain)
- MAGEF1 (MAGE family member F1)
- MALSU1 (mitochondrial assembly of ribosomal large subunit 1)
- MCOLN3 (mucolipin TRP cation channel 3)
- MCPH1 (microcephalin 1)
- MEGF8 (multiple EGF like domains 8)
- METAP2 (methionyl aminopeptidase 2)
- MFAP3 (microfibril associated protein 3)
- MIEN1 (migration and invasion enhancer 1)
- MSH5 (mutS homolog 5)
- MVB12B (multivesicular body subunit 12B)
- MYC (MYC proto-oncogene, bHLH transcription factor)
- MYH2 (myosin heavy chain 2)
- MYO15A (myosin XVA)
- NAP1L1 (nucleosome assembly protein 1 like 1)
- NEIL1 (nei like DNA glycosylase 1)
- NRIP1 (nuclear receptor interacting protein 1)
- ODC1 (ornithine decarboxylase 1)
- OIP5 (Opa interacting protein 5)
- PARP9 (poly(ADP-ribose) polymerase family member 9)
- PDGFC (platelet derived growth factor C)
- PDXP (pyridoxal phosphatase)
- PEX7 (peroxisomal biogenesis factor 7)
- PIGH (phosphatidylinositol glycan anchor biosynthesis class H)
- PIGU (phosphatidylinositol glycan anchor biosynthesis class U)
- PIP (prolactin induced protein)
- PLCB4 (phospholipase C beta 4)
- PLEKHG6 (pleckstrin homology and RhoGEF domain containing G6)
- PPP4R4 (protein phosphatase 4 regulatory subunit 4)
- PRDM16 (PR/SET domain 16)
- PRIMPOL (primase and DNA directed polymerase)
- PTAR1 (protein prenyltransferase alpha subunit repeat containing 1)
- RBM18 (RNA binding motif protein 18)
- RNF138 (ring finger protein 138)
- RNFT2 (ring finger protein, transmembrane 2)
- SBSN (suprabasin)
- SERBP1 (SERPINE1 mRNA binding protein 1)
- SF3B5 (splicing factor 3b subunit 5)
- SLC25A23 (solute carrier family 25 member 23)
- SLC25A37 (solute carrier family 25 member 37)
- SLC35C1 (solute carrier family 35 member C1)
- SLC38A1 (solute carrier family 38 member 1)
- SLC41A3 (solute carrier family 41 member 3)
- SLC7A6OS (solute carrier family 7 member 6 opposite strand)
- SNTB1 (syntrophin beta 1)
- STARD13 (StAR related lipid transfer domain containing 13)
- STC2 (stanniocalcin 2)
- STK36 (serine/threonine kinase 36)
- STN1 (STN1 subunit of CST complex)
- STX2 (syntaxin 2)
- TAF1D (TATA-box binding protein associated factor, RNA polymerase I subunit D)
- TEAD2 (TEA domain transcription factor 2)
- TELO2 (telomere maintenance 2)
- TMEM135 (transmembrane protein 135)
- TMEM208 (transmembrane protein 208)
- TMEM230 (transmembrane protein 230)
- TMEM64 (transmembrane protein 64)
- TMEM68 (transmembrane protein 68)
- TRAF4 (TNF receptor associated factor 4)
- TRIM23 (tripartite motif containing 23)
- TTLL5 (tubulin tyrosine ligase like 5)
- TULP3 (TUB like protein 3)
- UBE2W (ubiquitin conjugating enzyme E2 W)
- UPP1 (uridine phosphorylase 1)
- UQCRH (ubiquinol-cytochrome c reductase hinge protein)
- VASN (vasorin)
- VPS16 (VPS16 core subunit of CORVET and HOPS complexes)
- WWC1 (WW and C2 domain containing 1)
- YBX3 (Y-box binding protein 3)
- ZHX2 (zinc fingers and homeoboxes 2)
- ZKSCAN8 (zinc finger with KRAB and SCAN domains 8)
- ZMAT3 (zinc finger matrin-type 3)
- ZNF12 (zinc finger protein 12)
- ZNF195 (zinc finger protein 195)
- ZNF197 (zinc finger protein 197)
- ZNF57 (zinc finger protein 57)
- ZNF724 (zinc finger protein 724)
- ZNF777 (zinc finger protein 777)
- ZNF780A (zinc finger protein 780A)

Down-regulated or lower (148):
HIPK2, EPS8L1, RBPJL, RALGAPA2, TMUB2, SRCIN1, KSR2, TM7SF3, EPHA4, ATG4D, LRRC28, CENPH, IKBKG, INAVA, RUSC2, SLC6A17, FAM53C, DNAH5, RARA, BAIAP2, KCNN4, ADIRF, CDC26, TCP11L1, KLHL25,
KSR1, MED31, MCRIP1, CPN1, ABRACL, USP53, MKS1, MT1X, STMN1, FAM133A, ZNF165, NCOA1, CRIP1, ATP6V1G1, TIMCC, CRBN, AKT1S1, PARD6A, TASP1, MAPKBP1, ERVK3-1, ADGRF1, TP73, MBP, XYLT2,
ARNT2, SLC39A7, HRH1, NLGN2, C5, ZC3H14, PCDH1, MYPOP, PRR36, CYB5R2, PLEK2, FDFT1, ADSS1, PPP2R5C, NCKAP5L, PARP16, NARS2, TPM4, PROS1, TUB, SLCO4A1, PRAME, FCF1, PRR5, SRD5A3,
SH3YL1, IFT22, PRKCQ, ZBED2, CDKN3, YPEL5, TGFB1I1, MTRF1, ZNF428, SPEG, KIAA0513, MARCKS, GPRASP2, PHF1, ZDHHC20, NBEAL1, GRHL2, FAM241B, GID8, FZD3, TTLL4, TJAP1, SIGIRR, TMSB10, ATP5PF,
HSPA8, FAM219B, HSH2D, CRAT, BRD10, SIPA1L2, NUCB2, FARP2, TECPR1, TIMM22, FARP1, NDFIP1, ALKBH5, MT1F, FTL, EIF1AX, TIMM10, GAB1, TVP23C, FBXW2, IL10RB, LRFN1, RAB12, GALNT5, CACNB3,
JPT1, ARHGEF28, PISD, LSM3, SP100, FBXO41, AP1S3, TSC22D1, TTC14, AP1S1, SLC16A10, FSD1L, ELOF1, CENPP, FITM2, KDM5B, CRPPA, MLXIPL, ARHGAP42, SRGAP3, PTMS, MYBL2, ORMDL1
